Organism: Homo sapiens
Source: Enrichr library Kinase Perturbations from GEO
Set type: genes differentially expressed after knockdown, knockout, mutation or overexpression of the named gene
Resource: http://www.ncbi.nlm.nih.gov/geo/

Up-regulated or higher (300):
AARS1, ABCB4, ABTB2, ACAA2, ACAD9, ACADVL, ACAT2, ACP6, ACSF3, ADAMTS9, ADCY4, ADI1, ADIPOR2, ADSS1, AFDN, AGPAT2, AKT1S1, ALKBH8, ANAPC5, ANGEL2, ANXA4, AQP11, ARHGAP12, ARHGEF19, ARL5A,
ART1, ASCC2, ATXN10, B9D1, BCKDHB, BIRC6, BLTP2, C12orf43, C4orf33, CAMK1D, CAPRIN1, CAPZA2, CBLC, CBLL1, CCDC28A, CCR6, CENPB, CIB3, CIRBP, CIZ1, CLDN12, CLDN3, CLK4, COLEC12, CPEB2,
CPNE1, CPOX, CSNK1A1, CSRP2, CTBP1, CTCF, CTDP1, CTNNA1, CTNNB1, CTSO, CTTN, CUL1, CYP2E1, CYP3A7, DAB2, DDX28, DDX3Y, DDX47, DEMA1, DENND2B, DHRSX, DIS3L, DLG3, DNM2, DPY19L1,
EED, EHHADH, EIF2AK4, EIF4G2, ELL2, ELMO3, ENTPD6, EPRS1, ERCC1, ERRFI1, ETFDH, EVI5, EXOC1, F11, FADS2, FADS6, FBXL7, FBXO8, FBXW2, FCER2, FCHO2, FDPS, FECH, FGA, FGB,
FKBP4, FMN2, G6PC1, GALT, GATD1, GCDH, GHITM, GIMAP1, GLO1, GNPDA1, GRAP2, GRB14, GRIPAP1, GRK5, GSN, GSTM5, GTF2H2, GTF2H4, GTPBP4, GUCY1A1, HACD1, HAND2, HCN2, HDAC6, HIP1R,
HLA-E, HOXD9, HPCAL4, HSDL1, HSP90AB1, HSPD1, IDH3G, IGFBP1, IL6R, INSIG2, ITPKA, KDELR1, KIAA0319, KLF2, KLK15, KRT35, KTI12, LARS1, LBH, LCN8, LDAH, LEMD2, LHFPL6, LIMD1, LIN37,
LONP1, LONP2, LRP5, LRRC56, LRTM1, LSM14B, LZTR1, MADD, MAGED1, MAN1C1, MAN2B1, MAN2C1, MAP2K1, MARCHF5, MBD1, MMP2, MOCS3, MON2, MPHOSPH8, MTCH1, MTDH, MTHFD1, MTHFR, MYL4, NAB1,
NANS, NDRG1, NDUFA12, NEDD4L, NFIX, NFS1, NMNAT1, NOTCH4, NOTUM, NPR1, NR3C1, NR4A2, NSD3, NUP210, ODAD4, PACS2, PAK2, PCBP4, PCK1, PDGFA, PDIA2, PHYH, PI4KA, PLA1A, PLG,
PNKP, POMC, PPIL4, PPM1B, PPM1K, PPOX, PPP1R10, PPP1R16A, PRELID2, PROC, PRPF6, PSIP1, PSMC1, PSMD11, PTGS1, PTK2B, PTPN18, RAB14, RAB7A, RAD51AP1, RAF1, RAPGEF5, RBM22, RBM5, RCC1L,
RFC2, RGS5, RHBG, RIN2, RNF128, RORC, RPA1, RPL31, RUVBL1, SEC14L2, SEC63, SEMA5A, SERBP1, SIRT6, SKI, SLC20A2, SLC25A16, SLC2A5, SLC39A8, SMARCD2, SMO, SMPD2, SNRPN, SNW1, SNX12,
SPACA3, SPG21, SPRING1, SPSB1, SSBP3, SSH3, ST7, STARD7, STAT5B, STK24, STOM, STXBP3, SUMF1, SUOX, TARS1, TBK1, TGFBI, TGFBR2, THUMPD1, TK2, TM7SF3, TMBIM1, TMEM79, TMEM89, TOR1AIP2,
TPD52, TRAM1, TRIM65, TRMT1, TSPAN31, TUBGCP3, TUT7, UBE2E3, UBQLN2, UNC45A, USP46, VPS54, VRK3, VTN, WRN, XRCC1, XRN2, YWHAZ, ZHX2, ZNF18, ZNF260, ZNF565, ZNF780B, ZNF790, ZNRF2

Down-regulated or lower (300):
CHAF1A, SOD1, TOR3A, IGSF8, ELP3, ARPC4, HAX1, STRAP, CD59, UBE2G1, AMOT, YARS1, ABCB8, PUM1, ABHD5, RAD18, RNASET2, PRMT3, CHERP, INTS7, GABRR1, B4GALT5, CFH, ABCB11, ALDOA,
GCLM, NUS1, MRPS10, NOX1, TIMM9, TESK2, SLC17A1, THAP12, YTHDF2, CA3, CSAD, PFKM, NR1D1, RAD17, USP30, ZNF322, SLC27A5, UBE3D, VNN1, EEF1AKMT1, ACBD4, PCDHB1, JUNB, EMP3, FPR1,
NOXO1, CIAPIN1, ADAM32, TUBA1C, NUDT14, AMDHD1, KLHL22, SLC33A1, TIAM2, MCOLN3, WFDC2, LRIG3, CCDC93, GLE1, PYCR2, CDCA3, SEC16A, METRN, SNCG, NME6, UAP1, PPP1R3A, DSE, ADA, PREPL,
RBM4, INSIG1, BDH2, ID2, ALB, KCNQ5, ZNF207, HIF1A, SLC15A3, DUS3L, ARHGEF16, APP, CAMTA1, DNASE2, STIM2, MRPS23, OPN5, LPP, RAB2B, NAP1L1, FEZ1, CHMP7, SERTAD2, TUBB2B, JAGN1,
CBX4, NHSL1, EPHB4, NIPA2, CAMK1, RDH10, EIF2B5, SENP2, POU2F1, CAMK2N1, GLDC, LDHB, SLIT2, ATP5MK, CCDC32, ADGRG3, PCDHGB7, C6orf136, SFXN2, ELL, ZMAT3, CLDN5, GLTP, SMARCB1, RIPK2,
FBXO5, FCHSD2, ING1, CCNDBP1, RNF40, PSMC2, CTSC, SPRYD4, B3GAT3, KIF15, LSM12, ARPC5, MOSPD3, BAZ2B, EI24, FNDC3B, GJB4, ASRGL1, MARVELD3, LAP3, YIPF6, COG3, RANBP17, PRKX, ZFYVE21,
NTSR2, HP, COX7A2L, FZR1, DENND1B, SFXN1, FHL1, DHRS7B, MACROD1, KCTD6, ARPC1B, SHCBP1, C8G, SAR1A, RXFP2, PIK3C2G, NR1D2, STX5, CIMIP5, ITCH, CYP39A1, FN3K, HOMEZ, GSPT1, UPP2,
EPHX1, KHK, KCNJ10, SPMIP3, TNKS2, ATP5MC3, HMOX1, IYD, SGTA, GMPPA, LGR4, ERGIC3, ARPC1A, ATP5F1A, PRDX3, PRKAR1A, PPIB, NRTN, SLC35B1, GMPPB, TXNL4A, TMED4, TMED3, C9, PRORP,
SLC27A4, PPP1R14B, NPC2, ARF5, CSF3, CCDC34, EIF4E2, DUSP11, ACADS, HAPLN2, PEX11A, C15orf40, CBX8, NRBP1, LMTK1, FBXO31, IL1RAP, RP2, TPM3, LEFTY1, LRFN3, REXO4, ZFTRAF1, RAB38, FLOT2,
LYNX1, STARD3NL, SMS, COX19, RHBDL1, PDCD2, MICAL3, NCOA7, C6orf120, TRABD, CCT6A, DGAT2, PMS2, FOXP3, JPT2, SEMA4A, GALNS, RALB, SULT2B1, TACC2, RBM11, TSFM, MOCOS, CCDC40, ARF6,
ENTPD2, CLEC4G, ATXN1, NDUFAB1, SRP14, CWF19L1, CBX2, PLA2G12A, GLOD4, ILF2, NMT1, COPS7A, HSD11B1, ST8SIA5, WWOX, RIDA, PPP2CA, DDX56, UBE2V1, COL4A6, ARL15, PIGX, GHRL, LRRC41, TERF2,
AGBL5, LRP4, LSM6, DEDD2, VDAC2, CDK2AP1, UGDH, BAIAP2, PLOD3, SRPRB, PTCD2, CD200R1L, KIF20A, FIGN, TOR1B, SPOP, ATG12, DYNC2H1, ARHGAP26, GABARAPL1, DERL2, LRP8, SLC35A3, SMYD2, APEH

Set: MET_knockout_262_GSE8747
Study: GSE8747
